CD8B
Homo sapiens, Harmonizome dataset LINCS L1000 CMAP CRISPR Knockout Consensus Signatures

CD8b molecule. The CD8 antigen is a cell surface glycoprotein found on most cytotoxic T lymphocytes that mediates efficient cell-cell interactions within the immune system. The CD8 antigen, acting as a coreceptor, and the T-cell receptor on the T lymphocyte recognize antigens displayed by an antigen presenting cell (APC) in the context of class I MHC molecules. The functional coreceptor is either a homodimer composed of two alpha chains, or a heterodimer composed of one alpha and one beta chain. Both alpha and beta chains share significant homology to immunoglobulin variable light chains. This gene encodes the CD8 beta chain isoforms. Multiple alternatively spliced transcript variants encoding distinct membrane associated or secreted isoforms have been described. A pseudogene, also located on chromosome 2, has been identified. [provided by RefSeq, May 2010] (NCBI Entrez Gene Database, 926)

Link: https://ncbi.nlm.nih.gov/gene/926
Set type: gene perturbation
Association: gene-gene associations by differential expression of gene A following perturbation of gene B
Measurement: gene expression by L1000 assay

Increased expression (249):
IFI27, CXCL8, HSPB1, CCL20, GPRC5A, LCN2, NUDT9, HTRA1, INHBA, STC1, CDKN1A, ISG20, CD9, ISG15, BGN, MGP, S100A8, S100A9, IFI44L, MX1, NT5E, SAT1, CYP1B1, LAMC2, XPO7,
IFI44, IPO13, IFIT1, PTK2B, ANXA1, CCN2, ID3, AREG, TRIM22, WIF1, ALDH7A1, MT1X, SERPINA1, RCBTB2, NMRK1, CXCL5, CSGALNACT1, SMURF2, S100A11, CEMIP, CNOT4, RCAN1, DPEP1, KCTD12, SERPINA3,
CCL5, TFPI2, CFI, HERC6, NDRG1, ADD3, ENC1, COPS7A, PARM1, MT1G, EPCAM, ACAT2, CRYBG1, CDH1, UBE2L6, CFB, ADIRF, LPXN, GPNMB, DENND1B, MT1E, TGFA, CEBPD, CXCL1, IFIT3,
SWAP70, MAL, CTSD, REG1A, PENK, PLS3, ALOX5AP, TNFRSF10B, RALA, S100P, P2RX5, FGFBP1, HMOX1, OAT, JAG1, MMP7, FNDC3B, KRT15, TRIM29, HSPH1, SERINC5, LGALS3, MT1H, ZMAT3, PHLDA1,
LAMB1, ACTA2, REEP5, FAM107A, HGD, SMAGP, IL2RG, CD3D, SP100, RGS4, STEAP1, TIGAR, PLAUR, IGFBP5, AOC1, CNTN1, PMEPA1, PMAIP1, IFI6, RELB, GEM, RARRES1, TGIF1, ZBED2, BTG3,
CFD, AKAP12, CALB1, YWHAZ, S100A10, CRYAB, ZNF423, IL1R1, CYRIA, SH3YL1, KLHL24, TSPAN1, F2RL1, TPBG, SELENBP1, OAS2, RPS27L, NGRN, MT1F, NEBL, OGA, ANXA2P2, SLC12A2, GPX2, EFHD1,
DOCK4, KRT19, IKBKE, MT1HL1, GLUL, PLAU, TACSTD2, MAMLD1, DOK5, ERAP2, PLAAT4, CRABP1, DGKA, LPAR6, CCNA2, TNFAIP3, BCL3, SUGCT, VTCN1, PLCB1, ATF3, FEZ1, IFITM1, STON1, RFTN1,
ROBO1, PLSCR1, SPRR3, JPT2, ADAMTS1, CD44, CHST15, MMD, HBEGF, FXR1, LRP4, ITM2C, GARRE1, PGGHG, ALDH3B1, DRAM1, ZNF706, PARP12, PTPRD, MXRA7, SC5D, GPR137B, IFIH1, SERPINF1, KCNJ15,
XPNPEP1, TCF7, S100A14, PSME4, HS2ST1, SERPINB2, KRT5, IFFO1, KYNU, PCTP, SMS, AZIN1, ASS1, C1GALT1, EBAG9, SQOR, FAM171A1, ATP6V1C1, CRELD2, TRPS1, EIF4E2, BAG2, FRMD4B, CAST, AKAP8,
UPP1, PLPPR4, LZTS3, KLF2, RNASET2, SQSTM1, SHB, PTGS2, BIRC3, DYNC1I1, NOTCH3, UQCRB, MICB, SLC31A2, RRAGD, CTSZ, DDIT4, DIO1, IFT20, SDC2, GARS1, EIF3H, TMEM87A, ARHGEF6

Decreased expression (248):
DNAJA3, MAP7, CA2, HPGD, ADO, FBXO11, SOX11, NTS, GAL, TXLNA, EGR2, LUM, REEP1, PBX1, FCER1A, PRDX2, SSBP2, CALML5, BTBD3, CD36, KIF20A, TMSB15A, IMPA2, LGALS13, DLK1,
PLK1, BIRC5, HOPX, GRIA2, COL4A6, SUB1, LIMA1, CPS1, CD40, PTGER3, NMU, KANK2, RAB38, CPA3, L1CAM, HERPUD1, SPRY1, CST3, NPY1R, PLAGL1, FIS1, HBB, NNMT, SCGB1D2, SPON1,
EIF5A, AURKB, NT5DC2, HMGCS2, RRAGA, TMEM158, NEFH, LRRC31, CD164, ASF1B, LAPTM4B, FCER2, COL4A5, CDKN2C, KCNK3, SI, FGL2, SLC26A3, RET, MMP2, BEX3, HHEX, GSTT1, DSC1, GRP,
PRKACB, HMG20B, FGFR1, KRT1, PDZK1, WNT5A, NPTX2, P4HB, DNAJC12, KRT10, RTN1, TMEM45A, SPINK2, DUSP2, SNRPB, CDIPT, SERPINB4, SERPINB3, ME1, DHRS11, VPS72, FABP4, JCHAIN, FAM30A, MEOX2,
TMEM165, GNA11, CPB1, HOXB6, PTBP1, TOP2A, PYGL, LMNB2, GABRE, KLK5, IQGAP2, UGT2B17, TCF4, NOVA1, FOXM1, SELENOP, ADH1C, RNASEH2A, CGA, ICMT, KCNE4, KLHDC3, SEMA3C, RASIP1, COL15A1,
MAN2A1, KLK7, SDF4, IRF8, GAS1, ENPP2, HOXB2, FASN, LGALS2, OIP5, GSTM3, CEBPA, RXRA, RERE, TLE4, OXTR, SRC, IER2, NCKIPSD, ORC1, ADIPOQ, PFAS, TIMM13, LGR4, CALML3,
CDC6, SLC25A11, PAFAH1B3, GPR37, XK, METTL22, FBL, PITX1, SKIC2, LCE2B, GUSBP3, TROAP, SIAH2, CHP2, CAPN15, SETMAR, DEPDC1, KRT2, CDC42BPB, KIF1B, PPL, CLEC10A, GPAA1, AHNAK2, NUSAP1,
UQCRFS1, UBE2M, POLA2, NPR3, CDC20, PAFAH1B1, CLCA2, PTP4A3, TFAP2C, LRP2, FANCG, HLA-DPA1, DSG1, USP7, TRMT5, CDCA3, POLE2, HOXC6, NQO2, HOXB7, APLP1, PPFIBP2, AP1M2, SEPTIN10, ARID4A,
MTMR11, AZGP1, CACNB2, MYBL2, PRMT1, TLE2, PMM2, ESYT1, BCHE, PMF1, IL13RA2, LIG1, ELP1, BCAT2, DLGAP5, NEIL3, PAX6, NDN, KIF18B, SHOX2, SRD5A1, NHERF1, CARTPT, ST18, CPVL,
SOWAHC, PER3, SLC38A2, DTYMK, MRPS12, CADPS2, CLU, TMEM39B, MATN2, ALDH1A2, THOC6, NID1, SLC26A2, GTSE1, CDCA8, HSD17B2, STMN2, ROR2, CLGN, ACADVL, APEX1, FARSA, MNDA
